# CRCGN012_HEPG2_24H:G01

Organism: Homo sapiens
Source: Harmonizome dataset Carcinogenome Chemical Perturbation Carcinogenicity Signatures
Set type: small molecule perturbation
Association: gene-small molecule perturbation associations by differential expression of gene following small molecule perturbation
Measurement: gene expression by L1000 assay

rotenone 40.4 um perturbation at 24 h in HEPG2 (Carcinogenome)

Increased expression (1000):
ABCC5, FOSL1, TIMP2, TESK1, UBE2L6, PPP1R13B, TRIB3, BZW2, SLC27A3, SOCS2, TENT4A, NR1H2, KIFBP, H2BC21, CDPF1, PLP2, MICALL1, SQOR, TXNRD1, HSPA1A, ETS1, UBQLN2, SMIM40, ATP11B, PLA2G4A,
FUT1, HMOX1, GPC1, CHAC1, PIK3CA, PTK2, IFNAR1, SOX2, GADD45A, ABHD4, GFOD1, BPHL, DNAJB2, SARS1, RFNG, EDN1, CEBPD, MVP, DNMT3A, ARL4C, PRR15L, DFFA, PNKP, IL1B, LCN2,
IPO13, FHL2, MSRA, PRKCQ, GRB10, CIAO3, STX1A, BAMBI, NOTCH1, ALAS1, TERT, PMAIP1, ATP6V1E1, PRKX, ANO10, SH3BP5, TRIM13, ARHGEF2, PARP6, MMP2, TRAPPC6A, NUDT9, NPDC1, SQSTM1, LRP10,
CSNK1E, IL4R, STX4, RIPK1, CNPY3, PTPN14, NVL, LPAR2, GFPT1, TP53BP2, CTSD, KITLG, CAMTA2, FZD1, NMU, CDC45, NOL3, SPINT1, GHR, RAB21, TES, FGFR2, CAMSAP2, TGFB3, FCHO1,
TFAP2A, SNX13, JOSD1, RAB11FIP2, ARNT2, CAPN1, TBPL1, PRKAG2, UNC13A, MEST, DDIT4, CPSF4, ZNF74, PSMD2, NGRN, MED15, ST18, EGR1, GDI1, FGF5, PTPRK, SLC35F2, FEZF2, YIPF3, VPS28,
GTPBP2, ELMO3, ST3GAL5, TCEA2, MOB3B, STK10, RALB, GPATCH8, EIF4EBP1, CPLX3, PLA2G2F, FKBP4, LIN37, JUN, RGS20, RHBDF1, PTPRF, FAM246A, ROBO3, TAF13, FAIM, CTNND1, GRB7, RAC2, SNX7,
FAABTP, PI4KA, GPER1, HSPA6, RUSC2, ZNF362, SPSB1, MTFR1, CSRNP2, MAPK12, BYSL, NPC1, MTHFD2, UFD1, C2CD2, CLTB, ITFG1, DNAJA3, CCL2, FOXJ3, EPN3, HSD3B2, MBTD1, RNF44, MMRN2,
CDC42EP1, RGCC, KIAA0408, EXD3, UPP1, TSC22D3, FBXL12, H2BC6, MYBL1, ZNF589, CYP26A1, MOCS1, PDE6H, PPARD, TRAPPC14, ADGRG1, TBC1D31, PMM2, ZKSCAN4, EIF3L, RAB3B, TNIP1, COLEC10, ANKRD11, ZFP36,
TJAP1, SMAD3, MAMLD1, IKZF1, AGPAT4, MICAL1, IL18RAP, CDC42EP3, ATF3, ITGA5, PLCL1, ARHGAP8, HSPA1B, RIPK4, GNL1, AMOTL2, FABP3, POU6F1, KLRF1, SUSD4, KRT86, EFS, KRT81, TOMM34, CTTN,
GPR87, KDM6B, ERC2, LYN, WASHC5, AIPL1, IL2, CAB39L, MAFF, FRS2, DLGAP4, SERPINE1, NMBR, PRDM9, MEP1B, TBXA2R, IGFBP3, CD44, DGKA, HPSE, SBDS, MYH9, SLC30A4, DBF4B, ZSCAN9,
TMEM184B, HGS, CACNA1C, ZSCAN26, PRKRA, CARMIL1, CAMK1D, CYP17A1, PTK2B, ARHGAP22, ZIC3, TOP6BL, ZBTB3, CHKB, THBD, RAI14, AVEN, ADRB2, MYOF, ANGPT2, HSD17B1, PPM1E, AP4E1, MID2, TOMM40,
DUSP8, KLF7, KLHL4, PRSS16, BMPR2, RPL10A, PRKCI, TEX13A, PROCR, EHD2, CNTNAP3B, BUB1B, ISYNA1, CLEC5A, KLHL21, DCAF4, TERF2IP, NCS1, HOMER3, SLCO3A1, SNAP29, FABP2, PRAMEF10, LRAT, LOC128125814,
F11R, SHB, TRIM2, KCMF1, POGK, ZNF395, ZNF682, RNF25, PTPN21, PTPRS, H1-5, STEAP1B, VCL, KLRB1, BEST2, CLCA4, EDN2, TRPC6, ZNF250, GJB5, CYTH2, IL37, GABRG2, PLEKHA1, GHRH,
PSORS1C1, DKK3, ACP3, AIFM2, PAFAH2, MC3R, PLEKHO1, FOXD1, TEP1, IQGAP1, GNAT1, THSD4, DGKB, TCF21, PPRC1, SYNPO, RND3, YPEL5, SERPINB2, ITGA2, PLK3, MAGIX, RTL8A, LRFN3, CCL1,
PHKA1, PRTN3, SUPV3L1, SOX4, PPP2R5E, DNAJB5, FRAS1, OR2B6, ALOXE3, LAMP3, ANGPTL2, ELF4, KCNH6, CD160, APOBR, POLH, CACNB3, MAPKAPK2, ZFAND1, AHNAK2, SPRYD7, SHROOM2, P3H2, EIF3D, VEGFA,
ATOSB, SIGLEC6, SLC6A9, ELOVL4, EIF3H, MCOLN3, HSPB6, CSGALNACT2, P4HTM, EPN2, BNC1, CD55, EN1, UCP1, ANXA1, RTN1, ESRP1, PTPN4, KL, IMP4, CYP11B1, SNAI2, GABRA5, ZNF358, GJD3,
CD9, KLF3, ANXA11, ABL2, TDP2, ZNF354A, IL36R, NUAK2, MACO1, LCOR, BIRC2, HSPG2, IGFBP5, AIRIM, CYP4B1, CXCR4, PRKG1, ARAP3, PURG, IL11, DENND1B, ZNF141, CDHR2, TRPV6, TAS2R9,
GPATCH2L, KIR3DL1, SLC25A28, RTL10, GAS6, CRX, ZFP69B, CREB1, MMP13, PLVAP, ZNF195, KDR, RNF103-CHMP3, NIT1, HMGA1, TPH1, PSG5, SPEG, GDAP2, TBX5, PSG2, TMEM158, COL4A6, FRMPD4, GCNT4,
OSGIN2, HPCAL1, EGFR, BAG6, LY6G6C, SMNDC1, RBM41, CTBP2, MMP24, OR2C1, JUP, CABP2, PAF1, TEAD3, PLXNB2, CNKSR2, TLN1, SH3GLB1, EPX, ZNF623, TACR3, GSDMB, NACAD, CSF1, CDCP1,
TACR2, PLXNA2, DDX10, MYO1D, PPP1R13L, MUS81, RB1, SLC1A7, IMPG1, TCIRG1, EPAS1, RPS6KA6, HDAC9, HTRA1, PSG11, UNC5B, OPRK1, IMPG2, IKZF2, ESM1, PDGFA, HCN4, ARHGEF16, HECTD3, USP3,
MTCH1, MCCC1, ZNG1A, LPXN, TDRD3, NPVF, ABCA12, EXT1, KAT6A, FJX1, H2BC17, PTPRN, TMEM156, NOX4, DSTYK, LARP6, PTMS, BAIAP2, BTC, EXOC6B, ACTL6B, OR10H3, WNT7B, BTBD7, H1-2,
IKBKB, PXDN, IER3, KCNJ5, HTR3B, MEF2C, FGF12, MMP24OS, DYRK3, TREM2, TGFB1I1, EXO5, ZNF202, RGL2, INSRR, TBX6, AP3B2, AP4M1, SPATA7, YAP1, PTPRC, DGKE, CEBPG, CYSLTR1, SLCO2A1,
LAMB4, STEEP1, PDCL3, NCF2, WDR46, ANO2, ST8SIA3, NTAQ1, DRD1, TP63, NXPH4, JAG2, ABCC1, EML1, PTCD2, S100A14, IFNA5, CCNA1, IL10RA, ZXDB, DBN1, SBSPON, XCL1, TBC1D15, KCNAB1,
DNAJC17, SOX14, TLR3, BCO1, ADAP2, CNTN5, PPP1R15A, ZC3H12A, SLC18A2, SEPTIN5, KLF6, ADIRF, MAN2C1, CA4, AP3M2, AUP1, EFCAB14, CDC42BPB, SCN4A, MYO5A, CD24, IFRD1, MYCL, CEP70, ZYX,
DCAF13, PPP4R4, TULP3, PSMD9, MARK4, IRF6, TAS2R8, B3GALT4, POLM, GARS1, P2RY4, YWHAZ, HINFP, RNF125, GNAT2, MAP1S, EVI2A, ZNF804A, CHST4, HSF1, INAVA, KCNK3, PACSIN1, PCK1, CAVIN1,
PRELP, ZFR2, BCKDHA, CHRM2, OR12D3, FKRP, RPS6KA2, POLD4, C5AR2, RBPJL, SLC10A2, KCNJ3, FSHB, NRSN2, SLC9A2, WRNIP1, SLC6A8, CACNA2D1, BRSK2, USH2A, ZNF780B, ETV3, MAGEC3, TRIM39-RPP21, BPY2B,
VGLL1, WNT5B, SPIN2A, APOL5, OR2B2, JCAD, INHA, MSN, CNIH4, ABLIM3, SLC3A2, F2RL1, KLHL24, ANXA8L1, PHF1, CAMKV, TRIM36, ZBTB7C, BLNK, ARMCX5-GPRASP2, MARS1, STXBP5L, SUN2, TBC1D17, EPS8L1,
SLC28A1, FOSB, FBXO28, GDPD2, QTMAN, RFX3, KCNG1, SH2D2A, ZNF257, ZNF154, PHC1, RTN4, PDE5A, ADGRF5, ERVMER34-1, CLDN7, FLT1, WDR13, GRAPL, EIF3G, TSPAN15, ARSJ, FGF23, HCRTR1, TAS2R16,
MAP3K11, PARP8, MEAK7, DSE, PDE6C, CST8, LINC02854, STYK1, MYO9A, SLC2A11, RALA, GUCA2B, SLC20A2, SCRN3, PTHLH, RASA2, ZKSCAN3, KIF24, ARMCX4, GCNT2, CD300A, BICRA, SMURF1, POM121, FST,
MMADHC, NT5E, CNPY4, JAG1, CA2, SEMA3D, EDEM1, ZNF549, EPS15L1, GOLT1A, PKD2L2, GABRA4, PAQR5, DOP1B, IRX4, NME8, DNAJB1, RIC3, B3GNT3, PRDM14, UGT1A8, AARS1, TBC1D22B, NHERF2, GPR161,
RAD21L1, KIAA1614, ZNF225, CDH9, CYP4F11, BORCS8, SYT13, USP29, PEDS1, RUFY1, CASP10, CKMT1A, RRH, CACNG2, CCDC82, PPDPF, MRPS18A, XPO4, BTG3, NNAT, CEMP1, GRIK4, ZNF34, CCDC68, CLDN14,
SLC4A3, GRM6, SH2B3, CCSER2, RNF115, RGPD1, FXYD5, KRT5, SLC8A2, STON1, MLNR, WARS1, GPRASP1, PCDH17, BPI, FMNL3, NHLH2, GPR176, PDGFB, FBXW4, SLC13A1, OTOR, IPO9, ABHD6, CAV1,
PRMT8, RCBTB2, SPOCK3, ZNF235, GHSR, CAPN2, PHLDA2, ERN1, CTAGE1, CASS4, SPTLC2, DPP4, SLC3A1, H1-3, HRK, RASGRF1, MSR1, SLC9A3, CARS1, MAU2, LMAN1L, ARHGAP25, RIPPLY3, CEP170B, SLC4A7,
CLEC1B, GRIN2A, KHDRBS2, DEFA4, B3GALT5, DMTF1, ATP6V1D, PCDHB11, PCDHGA11, PDE9A, KIAA0930, EIF2B5, ADTRP, ZNF500, MUC1, VN1R1, PACS2, AJAP1, SLC38A2, STX3, ZNF440, ZNF749, H2BC3, SORCS3, RASAL2,
CCDC57, SLC25A30, PSG6, MAGEB3, GLRA3, FGD6, MMP27, PTTG2, FOLR3, AKAP5, POU6F2, MCC, LGALS12, HTR2C, IQSEC2, SKIL, LIN28A, TBX1, KCNMB3, LZTR1, VEZT, SCIN, PARP11, ADAM21, TRIM3,
CD72, GNL2, ADGRL4, N4BP3, PLCH2, TGFB1, RCAN3, PCDH12, CLK3, NR2C2, ZNF286A, CLIP4, SPACA1, BFSP1, VAC14, GALR1, SPSB3, MUTYH, GABRD, GOLT1B, HTATSF1, TSPAN2, E4F1, CDKL1, GPR39,
TIAM1, PCDHA9, IVNS1ABP, OPN1MW3, CNBP, MOSPD1, LPAR3, MMP1, PROP1, CCDC144A, GPR85, ITGA6, NIPAL3, UBR4, MROH9, PLAAT2, LRRN2, GUCY2F, CHAMP1, PAPPA2, OFD1, KIF17, SMAGP, ADRA1A, NPHP1,
NHERF4, CAV2, GPR63, RADX, SLC1A5, CDK5R1, MED8, EMP1, EIF5A2, VPS51, DENND2A, ARFGEF1, PAX4, MRPS10, OR1A2, MYO3A, VPS16, OSBPL3, KCTD15, ELK4, RFPL1, AKT3, GID4, COL4A1, FGD2,
PLXNA3, ZNF80, PKDREJ, REL, VAT1, ARID5B, UPK2, JADE2, ARHGEF5, KLF8, NR2E3, TAS2R13, BPGM, GJA9, GABARAPL1, GPR50, AAK1, LOXL1, CALHM2, PDE6B, LTB, KCNA1, SHISAL1, SFXN3, LHCGR,
S1PR5, FRMD4B, ST8SIA2, RAPGEF4, NDUFAF5, ZNF224, CYP11B2, PTGS2, MTMR7, OCLN, MPP3, TAF1C, FGF22, SST, MICAL2, TNFRSF11A, NKAIN1, ATP1B4, LY6H, PPP2R3A, LATS1, SDC1, CLCF1, FAM131B, SLC29A3

Decreased expression (626):
TCTN1, UBE3C, B4GAT1, LBR, CEBPA, POLE2, ETFB, MELK, STMN1, SUV39H1, PSMG1, BLCAP, SACM1L, PGM1, PROS1, HSD17B11, CCNA2, USP6NL, TWF2, PARP1, LDHD, THAP11, TXLNA, INTS3, GLOD4,
POLR1A, YTHDF1, PLEKHJ1, TATDN2, FASTKD5, C2CD5, SLC25A13, TOP2A, HMGCS1, NT5DC2, UBE2C, ALDOC, GTF2A2, ARFIP2, TRAPPC3, CDC20, DYNLT3, PGAM4, PKIG, CRYZ, PCCB, ANKRD10, AKR7A2, CDK1, TIMM9,
ICAM3, PLK1, ANXA7, FDFT1, GET1, NNT, SLC2A6, RPIA, TARBP1, COG4, MLEC, PDIA5, BIRC5, PIK3R4, PIP4K2B, NFKBIA, CD58, SCCPDH, PXMP2, BLMH, NUP85, RNASE7, MAP3K4, KDELR2, DERA,
HMGA2, ERBB2, LAGE3, CHEK2, ASF1B, ABCB6, EPB41L2, G3BP1, EED, PSME2, CDC25B, NLRP2B, MNAT1, COG7, ID2, FOXO4, CETN3, CASP7, AFG3L2, SLC37A4, DAG1, DHX29, USP1, MYCBP, RXYLT1,
PSRC1, CDK6, PSME1, DNAAF2, ST6GALNAC2, MRFAP1L1, HERPUD1, HACD3, DDB2, DLGAP5, CD320, NFIL3, ITGAE, PCM1, CTR9, SOAT2, ATP5IF1, RMI1, HDAC2, AURKA, IBTK, RUVBL1, UGDH, EDC4, TEFM,
TMEM97, TLCD3A, RBBP4, PTP4A2, HEATR1, SRSF9, CDK4, NIPSNAP1, PCBD1, EZH2, GALK1, TESC, ALG6, EAPP, FKBP3, GCSH, MRPL12, FAM216A, GALE, SLC27A5, KANSL1, ZNF274, MYBL2, ATP1B1, SUZ12,
HMGCR, MGST2, GSTM2, AGMAT, MRPL23, KIF14, ATP5MC1, CRTAP, MYL6B, HSPA14, ZDHHC6, ARHGAP19, GLT8D1, STAT1, TBC1D10C, TRIAP1, SERPINF1, PAFAH1B3, SNRNP25, ZCCHC24, PRUNE1, SHCBP1, PMPCA, ARL6IP4, VAPA,
TFDP1, UNC119B, POP5, HDAC1, COPS7A, MALT1, RPA3, SMCO4, MCM10, ZNF443, CNDP2, BST2, C1RL, ITGB3BP, RBM14-RBM4, SLC5A6, CHPT1, ATP6V0B, DECR1, URM1, SMC4, CAPN7, ERBB3, TRAPPC4, NCK1,
PRPS2, HMMR, GOLPH3, ANKRD17, ENDOG, ARF5, ABL1, LZTFL1, LRPAP1, UGT2B28, PPIC, XPO1, SNF8, PEBP1, LYRM1, C1S, SMARCD2, ASCC3, IQGAP2, PGRMC1, CHSY1, SEPHS1, MYH10, THADA, ALDH18A1,
CDC123, UQCR10, IDI1, TSPAN6, CST3, PAXIP1, CEP76, LRRC20, GAA, SEC61A1, GTF2H5, YTHDF2, U2SURP, CCNB2, MARCKSL1, CLTC, FASTKD3, PPP1CA, HSDL2, USP22, TM2D3, CASP3, ANP32E, LYPLA1, TACC3,
ELF2, HSD17B10, NDUFA1, PCNA, FGL1, RNMT, CDC6, ATP6V0E2, KHDC4, OXSM, MSX1, MAP4K4, SLC25A20, NDUFA3, RPL36AL, GGNBP2, S100A9, SS18L2, MRPL16, IFT81, CMTM6, UROS, REV3L, EMID1, SLC35A1,
FAM8A1, TSEN34, NAP1L4, TSKU, POLR2I, CENPA, POLR2L, FGFR4, DEXI, WDR43, NUP62, ERO1A, GMFB, TRIP13, SRSF3, INTS13, NME4, DBF4, COPZ1, PCF11, ELAVL1, SLC25A10, PRCP, TMEM168, SERPINC1,
KIF15, UBE2A, TIMM13, ANG, PLEKHB1, STUB1, TFAM, SKIC8, PM20D1, NXT2, NEDD8, STX10, ETNPPL, QDPR, MAT2A, GSTK1, TMCO1, RLIG1, MAD2L1, HMG20A, ANXA6, ODAM, HNRNPH2, NFS1, PRMT3,
IARS2, SNRPF, SMC5, TMEM33, SEC23IP, CDKN3, HMGN3, NR1H3, ERH, MRGBP, SDHB, PAAF1, NEK4, GLB1, SSNA1, DPM1, CDK2AP2, VKORC1, HNRNPR, POLA1, PSMB3, TTC38, RAB4A, TSLIG3A, MRPS7,
MYO5C, GOLPH3L, TOPORS, ZMYM4, MSMO1, FIS1, RPS27L, MNS1, PRMT1, SNAPC1, LPGAT1, SPDL1, GEMIN6, TM9SF3, BOLA1, CEP43, PREB, SLIRP, COX6B1, TCERG1, NIT2, NDUFB3, CSTF3, MIS18A, BTBD1,
ACP6, CDKN2A, MRPL17, BLM, ADI1, PTER, ARMCX6, C5, CPVL, PSMG2, TRPC4AP, TTC28, PEPD, TMEM106C, POLA2, PPP1CC, EVL, TASOR, MKRN2, MAGED1, HOXA5, RPS6KA1, SPPL2A, SIRT3, BBS1,
NME5, KDM1A, GID8, ANAPC5, HNRNPA2B1, PIP5K1B, CYBA, MTCH2, DYNLL1, GPC3, DOLK, ODF2, NME3, CERS1, SLC39A6, HEATR3, PPP4C, CLU, TMED10, ATP5MF, TSEN2, DTYMK, PCOLCE, COQ3, BUD23,
CNIH1, QPRT, SLC30A10, VOPP1, TRAPPC8, LRIG1, RPP38, ABCF3, SHQ1, SRP54, HOOK2, LONP2, ACSF2, ENOPH1, FKTN, NENF, STK25, TMEM109, PAGR1, CNPY2, DCP2, TBC1D4, NRDC, BSCL2, MED28,
CETN2, PHB1, DONSON, HNMT, ATP7B, TTK, PMP2, TIPIN, ANP32A, DHFR, GAMT, RNF4, GRSF1, PSMA3, LGMN, LSM7, POLDIP2, TMX1, ENOSF1, SRSF1, GALNT1, SORD, ARID3A, GCA, PYROXD1,
LOC128031832, ARID4A, NDUFB1, SULT2A1, NDUFS3, LSM6, HSD17B8, GGH, PRPSAP1, TRMT61B, FGA, BZW1, MRPS30, MFF, SUPT16H, ALG8, COPB1, CDC23, SLC35H1, RNF114, TFB1M, SEPTIN8, SLC30A9, PPM1D, CFI,
SIRPG, CALCA, MRPL19, IFITM2, TMEM135, CSE1L, PDCD5, EML4, NISCH, UXT, PYGL, CCDC47, PPP1R8, CD164, TSPAN4, SPATA2, SUB1, LMAN2L, S100B, TMEM9B, DHRS7, UBL5, SEPHS2, CDH2, CENPS-CORT,
ZNF207, CDK2, SLC17A9, BATF3, CCNE1, IFT88, ZBTB11, PIH1D1, AAR2, MSRB2, KIAA0232, CYTH1, TCN1, SNX17, EMC6, IFT25, UTP20, EXTL2, GEMIN4, RETSAT, MLF1, SDF2L1, RRAGA, HLA-DRB4, ENO3,
ZNHIT3, TIMM10B, RASSF4, CAAP1, SNX11, SEMA4D, MPHOSPH9, PCTP, ISOC2, BMP4, PFAS, UPF2, ZNF200, CHRNB1, YTHDF3, BBOF1, RPS6KC1, SNX5, UNG, FAN1, GCH1, CDC42EP4, GALNT2, PCYT2, ZNF556,
RNASE4, DDX46, KRT10, IFNGR2, SAMM50, SREK1, ZFYVE16, CCNO, SEH1L, SORL1, APOH, SASH3, TBK1, TMED2, FBXO5, SNX4, STIL, SNRPG, NUP107, TM9SF2, GSTM5, CCDC86, ERI2, DHRS2, UBE2N,
MTTP, PUM2, HNRNPM, NUDT1, PIGF, TMEM14A, GINS2, RFC5, MRPL11, IL6ST, RNFT2, MAP3K1, PIGN, CDCA3, BCCIP, THUMPD1, CHL1, HSD17B7, AKAP8, FEN1, TRIM32, MCMBP, CRYL1, APOC3, MBIP,
SNRNP40
